Gene set: Penicillamine-100 mg/kg in Water-Rat-Liver-3d
Species: Rattus norvegicus
Database: Enrichr library DrugMatrix
Set type: genes differentially expressed in rat or human cells and tissues after a compound
Resource: https://ntp.niehs.nih.gov/drugmatrix/

Up-regulated or higher (250):
A2m, Abcb11, Acaa2, Acadm, Acox2, Acsm2, Adh4, Adi1, Akr7a3, Akt1, Alad, Amacr, Ankrd13c, Ankrd46, Ap2m1, Apcs, Apoa2, Apoe, Arf4, Arl1, Arl8b, As3mt, Asgr1, Asic3, Atp5pb,
Atp6ap2, Babam2, Bri3, C13h1orf115, C1galt1c1, C1qbp, C4bpb, C5l1, Calm2, Cars1, Ccl6, Cd74, Cdc42, Cdc50a, Cdh1, Cdh17, Cdk9, Cdv3l1, Ces1c, CES5, Cfi, Chst10, Cib1, Cisd1, Clns1a,
Clp1, Cltc, Cnn3, Cox7b, Cpq, Cpt1a, Cr1l, Csde1, Cstb, Ctla2a, Cul3, Cxxc5, Cyp2c11, Cyp2c22, Cyp2c6, Cyp2e1, Cyp3a18, Cyp3a23-3a1, Cyp51, Cyp7a1, Dcxr, Ddx6, Decr1, Dnajb9, Dram2,
Dusp7, Ece1, Echs1, Efr3a, Eif4ebp1, Emcn, Ephx2, Erlin1, F5, Fabp7, Fam98a, Farsb, Fcna, Fh, Fmo1, Fmo5, Ftcd, G6pc1, Gars1, Gbe1, Gclm, Ghr, Gk, Glul, Gnmt,
Grpel1, Gsr, Gsta2, Gucy1b2, Gys2, H1f0, Hacl1, Hadh, Hao2, Herpud1, Hmga2, Hmgcs1, Hprt1, Hsd17b2, HSD3B, Hspa8, Icam1, Idi1, Il1rap, Immt, Itih3, Itih4, Itpa, Jade1, Kcna2,
Kdm5b, Kynu, Larp4b, Ldhal1, Lgals8, Lman1, LOC679725, Lrpprc, Lsm5, Ltap1, Lypla2, Lyplal1, Magt1, Maob, Mdfic, Mpc1, Mrfap1, Mrpl16, Mrpl43, Mrps35, Mrps5, Msmo1, Mtarc2, Mtch2, Mtpn,
Nae1, Ncl-ps1, Ndufa5, Nedd8, Nipsnap3a, Nlrp6, Nr1h4, Nsdhl, Oas1k, Pabir1, Pacc1, Pacsin2, Paox, Pccb, Pecr, Perp, Pfdn5, Pgam1, Pgcka1, Pigr, Plau, Plpp2, Pole4, Popdc2, Ppp1cb,
Prdx4, Proc, Psat1, Psmd6, Ptgr1, Pxmp2, Rab5if, Rbis, Rdh16, RGD1564906, Rnf128, Rnf130, Rnf19a, Rpl18, Rps3a, Rps8, S100b, Sc5d, Scn4a, Sec11a, Selenof, Serpina10, Serpina3c, Sf3b2, Shmt2,
Slc10a1, Slc2a2, Slc3a2, Slc40a1, Slc6a13, Slco1a1, Smad5, Smim14, Snrnp27, Spp2, Stradb, Stt3b, Sult1a1, SULT1C1, Sult1e1, Tacr1, Tardbp, Tars1, Tfam, Tgoln2, Thada, Thap3, Timm10, Tmed10, Tmem14c,
Tmem97, Tomm22, Trappc13, Tsen34, Tspan12, Tyrobp, Ube2b, Ube2f, Ubl3, Ugdh, Unc50, Urah, Usp18, Vdac2, Vdac3, Vegfa, Vmp1, Vps51, Xpo1, Xylb, Ybx3, Yipf5, Ywhah, Zfand6, Zfp36l1

Down-regulated or lower (350):
Abat, Abca8a, Abcc6, Abhd14b, Acaa1b, Acadl, Acads, Acadvl, Acly, Acsl4, Adh1c, Agpat2, Ahcy, Aif1, Akr1a1, Akr1c14, Akr1d1, Alb, Aldh3a2, Amfr, Anapc11, Ang, Aox1, Apoa1, Apoa5,
Apoc1, Arap1, Tat, Atp5f1a, Atp5f1c, Atp5f1d, Atp5mc1, Atp5mc2, Atp5mc3, Atp5po, Azgp1, Baat, Bach1, Banf1, Bcap31, Bckdhb, Bmal1, Bola1, Bsg, C17h6orf62-ps1, C1qa, C3, C5h1orf210, C9, Cavin3,
Cbs, Ccdc47, Cd302, Cdip1, Cebpa, Ces1e, Churc1, Cideb, Cisd3, Cldn3, Clu, Cmbl, Cmtr1, Cnot10, Col18a1, Comt, Copa, Cope, Cops6, Cops9, Cox5a, Cox7a2l, Cp, Cpb2, Cpn1,
Creg1, Crem, Crot, Csrp1, Ctdsp1, Cth, Ctsc, Cuta, Cxcl1, Cxcl12, Cxcl9, Cyb5a, Cyp2a2, Cyp4f6, Ddc, Dgat2, Dnase1l3, Uox, Dpagt1, Dus1l, Dusp11, Ebp, Eci3, Eef1b2, Eef2,
Ehhadh, Eif2s1, Eif4a1, Eif5, Ephx1, Erp29, Etfb, Ethe1, F10, Fabp1, Fads2, Fah, Fasn, Fbxw5, Fgb, Fth1, Furin, G0s2, Gc, Gck, Gdf15, Gjb1, Gldc, Glod5, Gls2,
Gnb1, Grhpr, Gstm1, Gsta3, Gstt3, Hadhb, Helz2, Hikeshi, Hnrnpk, Hnrnpm, Hoga1, Hp, Hpn, Hrg, Hsd17b10, Hsd17b6, Hspa5, Hspb8, Hspe1, Ibsp, Igfbp3, Inhbe, Insig2, Kdelr1, Kdelr2, Khk,
Pnp, Klkb1, Kmo, Lamp1, Lamtor1, Lamtor4, Lcat, Ldha, Lipc, Litaf, LOC100125365, LOC120101643, Lrp1, Lrp6, Lsr, Lypla1, Manf, Map2k5, Mbl1, Mdh2, Mgat1, Mgat4b, Mgst1, Mrpl14, Mrps33,
Msrb1, Mst1, Mvk, Myd88, Myh9, Naxe, Ncln, Ndufa3, Ndufaf8, Ndufb5, Ndufb8, Ndufs7, Nfe2l2, Nherf1, Ninj1, Nit1, Nit2, Nlgn2, Nnt, Nop53, Notch2, Nptxr, Nr1h3, Nudt4, Orm1,
Osgin1, P4hb, Pah, Papss2, Park7, Paxx, Pbld1, Pck1, Pdia3, Pemt, Pfkfb1, Pgap6, Pgk1, Pgls, Phlda3, Pkig, Plbd2, Plcg1, Plpp3, Pmpca, Pnrc1, Pold4, Polg2, Pon1, Pon2,
Ppdpf, Ppp1r3c, Prkd3, Prodh1, Prodh2, Prph, Psmb10, Psmb3, Psmb7, Psmb9, Psmc2, Psmc4, Psmd2, Psme4, Pts, Pxmp4, Rab29, Rack1, Raly, Rarres2, Rbm8a, Rbp1, Rcl1, Reln, Retsat,
RGD1561181, RGD1565157, Rida, Rnase4, Rnf10, Rnf139, Rnf8, Rpl10, Rpl10a, Rpl12, Rpl21, Rpl23, Rpl32, Rpl35a, Rpl39, Rpl6, Rps10, Rps11, Rps15, Rps17, Rps19, Rps20, Rps6, Rpsa, Rufy3,
Samm50, Scarb1, Scp2, Sdc2, Sdf2l1, Sdf4, Selenbp1, Septin9, Serpina3m, Serpina3n, Serpind1, Serping1, Sert1, Sigmar1, Slc22a18, Slc22a7, Slc25a10, Slc25a30, Slc39a4, Slc66a2, Slco2b1, Slpi, Snw1, Sod2, Srd5a1,
Srsf5, Stac3, Stmp1, Suclg1, Swi5, Tagln2, Tbca, Tcea3, Tfrc, Timm13, Tm4sf4, Tm9sf2, Tmbim6, Tmed2, Tmem126a, Tmem150a, Tmem176a, Tmem205, Tmem223, Tmem256, Tmem53, Tpsb2, Tpt1, Tram1, Trap1,
Trappc6a, Tsc22d1, Tsku, Tst, Ttn, Tubb4b, Txn1, Txnip, Ube2l6, Ubqln1, Ugp2, UGT1A6, Ugt2b15, Unc5a, Upb1, Uqcc2, Use1, Vkorc1, Vps25, Vtn, Wbp2, Wdr83os, Wfdc2, Yipf1
